Organism: Homo sapiens
Source: Enrichr library LINCS L1000 Chem Pert
Set type: genes differentially expressed after treatment with a drug or compound
Resource: https://clue.io/

Up-regulated or higher (164):
GLI2, OTUB1, CEP85, ISYNA1, ARF3, DTL, GNAI3, PTPRF, DDX27, H2AX, APLNR, GLE1, ASIC2, MAPKAPK2, ITGB3, PRKCQ, TBC1D9, IL16, AKAP9, CHRDL1, CACNB2, AVEN, GTF2E2, EPB41L1, DPM3,
LSM14A, GNB5, AOC3, EDEM3, DNMT3L, STK10, BEST2, C1orf35, KAT7, ANK1, GNAQ, SQOR, CCDC59, PRY, DDX52, GRIK5, ANXA11, DR1, BHMT2, CORO1A, PTK2B, DPF2, LOC100508797, ANKRA2, NFIB,
GSC2, SYNGR3, ASPH, ADH5, C11orf71, GADD45A, PLEC, FOXC2, ANGPTL2, RAB3GAP2, GPD2, ANP32A, AURKA, SKIC2, ACAT2, PRCP, FRS2, MAP3K4, HCG4B, GHR, BMP1, TCP11L1, VWA7, AASS, RGS5,
ATP6V0E1, GALNT3, PLS1, SLC17A7, DYNLL1, PPIL2, DAG1, FAS, CORIN, BMP15, CHMP6, GDF10, HLA-DRA, DYNC1LI1, GRIK1, ATP2B1, AKR1C3, HSPH1, MELK, ATRX, LOC100499177, JAK3, SLC2A6, CCDC144A, CACNA1D,
AZGP1, LIMCH1, CREBBP, CLASP2, LEPR, ADAMTS7, DICER1, FAM53C, AKR1C2, HOXB8, DMTN, DUOX2, ALMS1, EMG1, DLGAP4, APOE, WASHC3, EDEM2, TP53BP1, ST3GAL6, LAP3, ASCC3, ALAS1, ANO2, CACYBP,
LOXL2, APIP, DNAH6, TMEM97, BNC2, ZNF586, CA12, ZNF451, NPY, MIS18A, CNPY2, CREB3L1, ELP4, KHDRBS3, ENTREP3, NOTCH1, EPCAM, AP1G2, ARID1A, NR2F6, ADRA1A, BABAM2, ATG10, CYP39A1, EPHA3,
SPAG7, FBL, LOC220594, CCNA2, EDDM3B, FAM168B, ALDOB, APLP1, ABCA5, CERS4, AVP, FAM234B, TMEM230, CTSS

Down-regulated or lower (166):
EFCAB14, MFNG, ULK2, MYL9, UBE2L6, ICA1, NAV2, CASP6, LSR, CRK, HSD17B12, HTR2C, RFX5, RIDA, LYRM1, ZNF839, BAD, KCNK15, ING1, ADGRE5, CD47, CTSD, EML3, CR2, MOG,
CRISP3, ABI2, CYP1A1, HILPDA, ZNF93, CLINT1, ZYX, KCNJ14, B3GALT1, ACTB, EAF2, SMNDC1, ACSL5, SNCA, SHB, COIL, KLK8, FGF18, FERMT2, CNIH1, CPSF7, AK4, C2CD2, ADD3, POLR1HASP,
PCLAF, TRAPPC6A, FTSJ1, ZRSR2, GYS1, DUSP3, DNAJB5, KCNJ13, H2AC8, RPL39L, ATP4B, GLOD4, TIMM17B, CSPG5, CYP2A7P1, EIF1, ALDH3B1, CDKL5, SRC, DBN1, GDI2, AJAP1, CLOCK, CCL17, DLGAP1,
ACVR1, INVS, RRN3, TOX4, EED, SF1, NUP133, BTN3A1, SPTAN1, ZMYM2, ADGRE3, INF2, HNRNPH3, RBM48, HMBS, ZNHIT1, ATP2A3, ASGR2, CRIPT, FGFR2, NIBAN1, ERLIN1, KARS1, CLCA1, OR10J1,
UBE3B, ZP2, P2RY13, ALB, FBLN2, ARL4C, AGK, ME2, DCAKD, GAPDH, CD24, ZNRF4, DOK1, ASGR1, ZPBP, DBI, IHH, AMH, AMD1, PAFAH1B1, MTCL1, MYO1F, ATP5MG, G6PC2, NUP210,
ART3, GK, LILRB3, ZSCAN12, OXCT1, COL5A1, UBE3C, MVB12B, AKT1, TG, SGF29, DUSP4, AGPAT5, SCYL3, ZNF84, GPATCH3, TUBB6, CAMK2G, NRP1, DIAPH1, VPS72, HR44, PPP1CA, GPR161, GID8,
ANXA2P3, AURKA, TRIB1, FBXO11, ID2, CCNP, PSME2, CLSPN, ACSBG1, CHIC2, GBX1, CNOT6, POU2F2, CENPC, ATP2C1, HUWE1

Gene list: CPC012 VCAP 24H-vorinostat-10.0
